Organism: Homo sapiens
Source: KnockTF
Method: differential expression after knockdown or knockout of a transcription factor or cofactor; direction is not given

Most changed genes, in the source's order (499):
TIMP3, COL5A1, VCAN, FGB, NPNT, SPOCK1, ST14, VIM, S100A14, ESRP1, MAL2, CGA, FGA, PAPPA, ELF3, TREM1, LAD1, TNC, ANTXR1, COL15A1, BMP2, FBN1, ITGB6, IGFBP1, THBD,
HTRA1, CHRNA9, RAB25, MAF, TGFBI, COL4A1, INHBA, PRSS8, EPCAM, HOOK1, EMP3, EPN3, IL11, HEG1, CDC50B, AREG, FXYD3, PROM2, SDC2, SLC7A2, TJP3, C1S, CDH2, MACC1, COL4A2,
COL12A1, WIPF1, SPNS2, MRC2, ABCA12, ANXA3, AXL, GNG2, KRT19, CDH19, SCNN1A, COL11A1, MAMLD1, CLDN4, PRSS22, TGFB1, EFEMP1, P4HA3, SSTR2, BCHE, OLFM1, SPINT1, IFI16, SCG2, SCEL,
ATP8B1, ALPP, LSR, MYO5B, ZEB1, WNT5A, HPGD, CDS1, OVOL1, STEAP4, ACTA2, IGFBP7, PDGFRB, IGFL2, TMPRSS13, ANO1, CADM1, FSCN1, ATP8A2, KCNMA1, GPX2, MYO1D, GLIS1, MSLN, IGFBP4,
SULT2B1, MTUS1, EPHA1, NID1, KCNK1, ECM1, RASEF, KIT, BMP7, CGN, EPHB2, GRHL2, ESRP2, SGPP2, KRT17, MCTP2, GJB2, KRTCAP3, ICA1, PGBD5, FGL1, CDC42BPG, BSPRY, DKK1, OLFML2A,
PKP2, MBP, SRPX2, KCNE4, DACT1, NNMT, SCARA5, C1orf116, KCNK15, CNTN1, IL7R, TMC5, SCN9A, BEAN1, ELOVL7, MDGA1, RUNX2, TRPV3, TIMP1, SYTL5, GALNT3, CHL1, LIX1L, CEACAM5, FER1L4,
AKR1C1, FA2H, CHGB, ZNF185, DOCK10, FGF2, ZNF469, PTPRN, LTBP2, ARHGEF16, TTC9, SULF2, ALDH3A1, SYK, CPNE4, CBLC, KCNH1, RASGEF1B, CHI3L2, SLC15A1, DENND2D, MMP14, RASSF5, MSN, C2CD4A,
EREG, SH2D3A, FAM110C, GRAMD1C, SLPI, KIAA0040, HS6ST2, CARD6, ALDH3B2, CDH1, B3GALT5, SPON1, CXCL16, FGG, TMEM125, PELI2, SLCO2A1, C3orf36, LAMA3, MAP1B, SHC3, HSH2D, GPR160, ITGA11, CEACAM6,
TMPRSS11E, BCAS1, TMEM158, SAMD12, GRB10, SACK1F, C1R, VLDLR, BMPER, F11R, AUTS2, NFIB, MCAM, MPZL2, DOK7, PRR15L, RASAL1, GRHL1, ABCG2, ILDR1, FHOD3, CRABP2, LBH, DCDC2, SPINK6,
MARVELD3, ARHGEF38, MYOCD, CPE, FILIP1, AGR2, CST6, MPZL3, PLEKHG6, SEMA3F, RGL1, SLC6A11, ANXA9, SPRR3, FES, CYBRD1, CSF1R, LRP4, ITGB4, STAP2, STON1, CYRIA, WIPF3, MGAT4A, CREG2,
HMCN1, NAV3, F2R, CFH, CAPN13, TGFBR1, OCLN, MUC1, PRR5L, ADAP1, GJB3, DNAJC12, CD99L2, ENPP5, EPHA5, BMP5, UCN2, CCNA1, TC2N, TACSTD2, SYNE1, ATP2A3, S100P, IRF6, CDA,
MUC16, BIRC3, SPP1, DOCK8, TBC1D30, EDAR, ADAM23, GFPT2, SIRPA, NELL2, EPS8L1, HLX, WNT7B, SNAI1, AMIGO2, PTPN22, DNM1, CA12, TMTC1, MSC, PCDH9, B3GNT3, BDKRB2, PCSK9, C3,
C2orf15, KCNV1, RIMS2, KRT15, FAAH2, PADI2, SOX15, PSCA, CRIM1, TGFB1I1, TGFB2, SLC26A2, ADAM19, PSD4, TBX1, FSTL1, PREX1, HHIPL2, MORN3, HTRA3, GJA1, AP1M2, TTC22, RPRM, PCDH7,
ZNF175, BDNF, MXRA7, S1PR3, DAPP1, SYT13, CLIC3, ANK3, ADAMTS1, FREM2, ID4, VEPH1, IGSF9, CLVS2, MX1, DAPK1, CLEC2B, ABCA1, TAGLN, SYNPO, NCALD, MYO5C, MUC13, APOBEC3C, NEGR1,
ERP27, MST1R, LRRK1, LYPD3, TPM2, B4GALNT3, MANSC1, IGFBP3, HDAC8, NIPAL1, SATB1, FHDC1, MT2A, ST3GAL2, EMILIN2, SLAIN1, DENND1C, P2RY2, PTHLH, CRB3, TJP2, RNF182, PARM1, EMB, SEMA3B,
ZNF736, KIF26B, FOXF1, RAB11FIP4, DGKI, COBLL1, COL9A3, RORC, USH1C, RSPO3, DLX2, SVIL, NKAIN4, ANO9, LCP1, SLC22A4, RASSF6, SNAI2, PTGFR, MCF2L, PAK6, PLXNA2, COBL, EPPK1, SLCO3A1,
CD163L1, FSTL4, CKMT1B, CRISPLD2, SYNC, PLEKHH1, RAET1G, SFN, PAG1, COL18A1, LGALS1, CXADR, CYP27C1, SETBP1, CKMT1A, GRB7, NUAK1, GLI2, SGK2, SLCO4C1, SLC40A1, ICAM1, STARD9, P2RY6, FOXO1,
EDNRA, IRX3, EPHA7, PPP1R13B, GDF6, NID2, ZNF750, KYNU, LGI2, CDKN2B, GOLT1A, DPYD, GAP43, EPS8L2, PTPN6, PMP22, SPAG4, CCDC80, FAM167A, TGFA, SACK1B, NCCRP1, SPINT2, IRX4, ABCG1,
ZSCAN18, ZNF667, ARHGAP31, MSRB3, KCNJ6, GSDMC, SLC22A23, MAMDC2, HAND1, SUSD2, ANKRD22, PDK4, EHD2, TACR3, TNFRSF9, KCP, LRRK2, PRR15, TRIML2, NEDD9, LAMP3, TNFSF15, ST3GAL4, KLHL29, ANO3,
AMDHD1, PDE4A, CACNB4, TESC, PDGFRL, PCDH1, WNT3A, COL7A1, VTN, GPRC5A, ST8SIA4, ZCCHC24, DPYSL2, PRKCA, OCA2, DUSP10, ATP8B2, DLK1, C6orf132, SLC2A12, PIK3AP1, CLDN7, AFAP1, DBNDD2

Perturbed factor: SMARCA2 (DataSet_03_455)
